Gene list: Pentamidine
Species: Homo sapiens
Database: Enrichr library LINCS L1000 Chem Pert Consensus Sigs
Set type: genes differentially expressed after treatment with a drug or compound
Resource: https://maayanlab.cloud/sigcom-lincs/#/Download

Up-regulated or higher (240):
ACP6 ACSF2 ACTN1 AK4 AKAP1 AKAP12 ALDH1A1 ALDH1A2 ALDH2 ALDOB ANP32B ANP32E APOC2 ARHGAP26 ASNS ATAD2 ATF4 ATP10B ATP5MC2 AXIN1 BCHE BHLHE40 C2CD5 CA2 CAPN3
CBS CCDC47 CCNB1IP1 CCND1 CDC14B CDC20 CDH17 CDK14 CDX1 CHN2 CHST2 CIAO3 CLCA1 CLIP2 COL18A1 COL4A5 COL5A2 COLGALT2 COQ8A CPOX CPSF1 CRYL1 CTSE CTTN CX3CR1
CXCL2 CXCL3 CXCL8 DDIT4 DEFA5 DEFA6 DEK DEPP1 DIRAS3 DUOX2 DYNC1I1 ECI2 EIF1AX EIF3A EIF3D EIF4B ENO2 EPS8L3 ERAP2 F13A1 FABP1 FABP7 FAM3C FBXL12 FCGBP
FDPS FDXR FGB FGF1 FKBP11 GALNT12 GALNT3 GATA6 GFAP GGA3 GLG1 GNA11 GNAI1 GNAQ GOLIM4 GPA33 GPM6B GPR37 GPX2 GRB10 GSAP HDGFL3 HEPH HMGB1 HMGB2
HMGCL HNRNPA1 HOXB6 HOXB7 HSD17B4 HUWE1 IGFBP1 IMPDH2 IRS2 ITGB4 JCHAIN KAT6B KDM3A KDM5C KDM6A KDM7A KIF13B KRT20 LAMC1 LCP1 LGALS4 LIPG LMO4 LOXL2 LRP4
LSS LUC7L2 MAGEA12 MAGEA3 MAGEA6 MAN2A1 MECOM MED1 MELK MICAL2 MICALL1 MICU2 MMP11 MMP12 MMP14 MPST MRPS16 MSL1 MTHFD2 MTIF2 MTMR4 MUC13 MYH10 MYRF MZB1
NAT9 NCAPG2 NID1 NNT NOL11 NR1I2 NRN1 NUCKS1 NUP85 NUSAP1 P4HA1 PADI2 PARP4 PBLD PCCB PCDH9 PCK2 PFKL PFKP PFN2 PHGDH PLAT PLCE1 PLEKHB1 PLOD2
PNOC POU2AF1 PRC1 PRKCA PRUNE2 PSAT1 PSIP1 PTPN2 PTPN4 PTPRZ1 PUDP PUM3 PYCR1 RAMP1 RCAN1 REG1A REG3A RGS4 RSAD1 SCD SERPINA3 SERPINA4 SETD5 SHMT2 SKP2
SLC13A3 SLC16A1 SLC25A6 SLC26A3 SLC2A1 SLC2A5 SLC39A14 SLC39A4 SLC5A6 SLC7A1 SLC7A8 SMC1A SMC2 SORD SPINK1 SPP1 SRC SRPX SRSF1 SRSF4 STAG2 SUCLG2 TENM1 THOC2 TM4SF4
TM9SF3 TMEM255A TNFRSF17 TNIK TNPO1 TSPAN8 TYMS UBE2E3 UGT2B15 VEGFA VSNL1 XPOT ZBTB38 ZC3H13 ZFP36L2

Down-regulated or lower (247):
ADGRF5, ADIPOQ, ADIRF, AHNAK2, AHR, AK1, AKR1C1, AKR1C2, AKR1C3, ANOS1, ANXA1, AOC3, AQP1, AQP3, AQP5, ATP6V0D1, ATP6V1D, AUTS2, AZGP1, B3GNT2, BAG3, BCAM, BST2, C5AR1, CAVIN3,
CD36, CD52, CD9, CEACAM6, CEACAM8, CELSR1, CETN2, CFD, CGA, CHGB, CHIC2, CHRDL1, CHST15, CITED2, CLDN10, CLEC3B, CLEC7A, CLU, COG7, COXFA4L2, CPA3, CPB1, CPE, CRABP2, CRCT1,
CRIP1, CRIP2, CRISP3, CRYAB, CSRP2, CST6, CSTA, CXCL14, CYB5A, CYB5R1, CYP4B1, DAB2, DCLK1, DDX3Y, DEFA4, DEGS1, DNAJC12, ECHDC3, EEF1A2, EIF1AY, EPHA3, EPHX1, ERG, ESR1, FABP4,
FBLN5, FHL1, FLRT3, G6PD, GABRE, GDE1, GNG11, GOLT1B, GPR137B, GPX3, HEY1, HMGB3, HOPX, HSPA1A, HSPB8, ID4, IFI27, IFI6, IFIT1, IFNGR1, IL18, IL1R1, IMPA2, INSM1, ISG15,
ITIH5, JMJD6, KDM5D, KRT13, KRT14, KRT15, KRT17, KRT18, KRT23, KRT5, KRT6A, KRT6B, KYNU, LAPTM4A, LDOC1, LEPROTL1, LGALS3BP, LGMN, LIMCH1, LIPA, LPAR6, LPL, LXN, LYPD3, MALL,
MAP7, MB, MED21, METRN, METTL9, MFAP5, MFSD1, MGLL, MMP9, MN1, MSMB, NDNF, NDUFAB1, NEFH, NOTCH1, NOTCH2, NOTCH2NLA, NPIPB3, NPR3, NPTX2, NQO1, NQO2, NR2F1, NTRK2, NVL,
OAZ3, OLFM1, OLR1, ORMDL2, PAEP, PCOLCE2, PDE2A, PDLIM3, PERP, PHLDA2, PIP4K2C, PLIN2, PMP22, POGLUT2, PPL, PPP1R3C, PRDX2, PRG2, PRKAR2B, PSCA, PTPRN2, RAB8A, RABAC1, RBP4, RET,
RFTN1, RGCC, RHOBTB1, RIT1, RND3, RPS4Y1, RTN2, S100A12, S100A8, S100A9, S100P, SCGB1D2, SCGB2A1, SCGB2A2, SDC4, SERPINB2, SEZ6L2, SFN, SGK1, SIX1, SLC14A1, SLC22A4, SLC30A1, SLC34A2, SLC39A6,
SLC39A8, SLCO3A1, SLPI, SMARCD3, SOWAHC, SPINK5, SPON1, SPRR1A, SPRR1B, SPRR2B, TACSTD2, TAGLN, TARP, TBC1D9, TCIM, TCTA, TENT5A, TFPI, TFPI2, TGFB1, THBD, TIMP1, TIMP3, TM4SF1, TMEM14A,
TMEM45A, TNFAIP6, TNNT1, TPD52L1, TPSAB1, TRAPPC4, TRIM29, TSPAN1, TSPAN13, TUBB2A, TUFT1, TXNDC9, UCP2, USP9Y, WFDC1, WFDC2, YIPF3, ZNF329, ZNF544, ZNF586, ZNF83, ZSCAN18
